Organism: Homo sapiens
Source: Enrichr library LINCS L1000 Chem Pert
Set type: genes differentially expressed after treatment with a drug or compound
Resource: https://clue.io/

Up-regulated or higher (68):
AGRN AHCYL2 AKAP9 AKR1B1 ALDH3B1 APOC4 AQP1 ARIH1 ASGR2 BMP10 BMP8A BRCA2 BTF3P11 CCHCR1 CEP68 CEP76 CLU COBL CYP51A1 DCAF6 DOCK9 DTNB EDA2R EN1 ENSA
ILF2 INPP5B IPO7 ITCH ITGA2B KCNN4 LIMCH1 LRP3 MAP4K5 MIA2 NPAS2 NPEPL1 NR0B1 NR0B2 NUBP2 OPLAH PKLR PLXDC1 PLXNA1 PPP1R14B PPP2R5D PTK2B RASGRP2 RECK REEP4
RGS5 RPA1 RPL18 RREB1 SIKE1 SLC3A2 SOX11 SPINK2 SSTR3 TAF6 TALDO1 TANC2 TRPM3 WASHC3 WNT7A WSB2 XK YRDC

Down-regulated or lower (20):
ADRB3, AKR1C1, ANKRA2, ASS1, BCAT1, CDK10, CDK16, CREBBP, DOCK6, DTNA, ECEL1, EHD1, FCGR2C, FTSJ1, HAVCR1, MVB12B, OGDH, PTPN21, RALB, TIMCC

Gene set: CPC005 A375 6H-nitrofurazone-10.0
